Naproxen_NCI-H23
Homo sapiens, Harmonizome dataset Tahoe Therapeutics Tahoe 100M Perturbation Atlas

Naproxen perturbation in NCI-H23 cell line (Tahoe Therapeutics)

Set type: drug perturbation
Association: gene-drug perturbation associations by differential expression of gene following drug perturbation
Measurement: gene expression by RNA-seq

Increased expression (100):
GAPDH, HSP90AB1, PTMA, EEF1A1, AKAP12, NPM1, TPI1, TPM3, HSPA5, EEF2, RPS2, RPL37A, PRRC2C, SET, MKI67, KTN1, CALM2, SRRM2, CTTN, THSD4, HSPA8, RPS12, RPL4, PRPF40A, PTK2,
CENPF, ETS1, TOP2A, PCBP2, MACF1, TUBA1B, NAP1L1, RPS3, TUBA1C, WDR43, RPS27A, EIF3A, NFE2L1, SNRNP200, EIF4B, RAD51B, ANKRD36, PA2G4, NCOR1, YWHAE, TLN1, PNN, EXOC4, HDGF, CTNNA1,
CCT3, HNRNPA1, POLR2B, RBM39, KDM3A, H1-4, CKAP5, TLK1, ZFC3H1, BAZ2A, SRSF11, SRRM1, SRSF4, H1-3, PRP4K, CCT5, AHNAK, PRELID2, WNK1, ERRFI1, ARHGAP5, GOLGA4, EIF1, PDIA4, ANKRD12,
NCAPG2, FAM168A, MNAT1, TTC17, PAPOLA, BASP1, DNAJC5, DST, EIF3B, FER, RASA2, PUM2, MXI1, IGF2BP1, HMGB2, AFF3, NARS1, NUCKS1, TRA2A, BNIP3, RPL14, BZW1, ANO6, LRRFIP1, UBE2V2

Decreased expression (100):
- TFPI2 (tissue factor pathway inhibitor 2)
- TXNRD1 (thioredoxin reductase 1)
- KPNA4 (karyopherin subunit alpha 4)
- POTEF (POTE ankyrin domain family member F)
- OSMR (oncostatin M receptor)
- SMURF2 (SMAD specific E3 ubiquitin protein ligase 2)
- RAB7A (RAB7A, member RAS oncogene family)
- NABP1 (nucleic acid binding protein 1)
- PABPC1 (poly(A) binding protein cytoplasmic 1)
- RICTOR (RPTOR independent companion of MTOR complex 2)
- ELL2 (elongation factor for RNA polymerase II 2)
- FTL (ferritin light chain)
- ATP1B3 (ATPase Na+/K+ transporting subunit beta 3)
- RPLP0 (ribosomal protein lateral stalk subunit P0)
- P4HB (prolyl 4-hydroxylase subunit beta)
- SPRED2 (sprouty related EVH1 domain containing 2)
- COPA (coat protein complex I subunit alpha)
- KLF6 (KLF transcription factor 6)
- BSG (basigin (Ok blood group))
- CAPZA1 (capping actin protein of muscle Z-line subunit alpha 1)
- RPS4X (ribosomal protein S4 X-linked)
- EGR1 (early growth response 1)
- SNAP25 (synaptosome associated protein 25)
- GNB1 (G protein subunit beta 1)
- MORF4L2 (mortality factor 4 like 2)
- PNPT1 (polyribonucleotide nucleotidyltransferase 1)
- TWF1 (twinfilin actin binding protein 1)
- ZNF638 (zinc finger protein 638)
- YAP1 (Yes1 associated transcriptional regulator)
- CCNL1 (cyclin L1)
- ERO1A (endoplasmic reticulum oxidoreductase 1 alpha)
- ARF4 (ARF GTPase 4)
- PDIA3 (protein disulfide isomerase family A member 3)
- VDAC1 (voltage dependent anion channel 1)
- COPB2 (coat protein complex I subunit beta 2)
- KLF7 (KLF transcription factor 7)
- TANC2 (tetratricopeptide repeat, ankyrin repeat and coiled-coil containing 2)
- GORASP2 (golgi reassembly stacking protein 2)
- DDX5 (DEAD-box helicase 5)
- PFN1 (profilin 1)
- SLC2A3 (solute carrier family 2 member 3)
- MON2 (MON2 regulator of endosome-to-Golgi trafficking)
- RPLP1 (ribosomal protein lateral stalk subunit P1)
- CAMKMT (calmodulin-lysine N-methyltransferase)
- PKM (pyruvate kinase M1/2)
- UBAP2L (ubiquitin associated protein 2 like)
- LMAN1 (lectin, mannose binding 1)
- SETX (senataxin)
- PHLDB2 (pleckstrin homology like domain family B member 2)
- HMGA1 (high mobility group AT-hook 1)
- ACTR3 (actin related protein 3)
- RAD21 (RAD21 cohesin complex component)
- YBX3 (Y-box binding protein 3)
- IGF2 (insulin like growth factor 2)
- ADAM9 (ADAM metallopeptidase domain 9)
- MATR3 (matrin 3)
- ADAR (adenosine deaminase RNA specific)
- IMMP2L (inner mitochondrial membrane peptidase subunit 2)
- UBE2D3 (ubiquitin conjugating enzyme E2 D3)
- VIM (vimentin)
- TIPARP (TCDD inducible poly(ADP-ribose) polymerase)
- GFPT1 (glutamine--fructose-6-phosphate transaminase 1)
- SLC4A7 (solute carrier family 4 member 7)
- RPL8 (ribosomal protein L8)
- SETD5 (SET domain containing 5)
- IGF1R (insulin like growth factor 1 receptor)
- PTEN (phosphatase and tensin homolog)
- BPNT2 (3'(2'), 5'-bisphosphate nucleotidase 2)
- IARS1 (isoleucyl-tRNA synthetase 1)
- LRPPRC (leucine rich pentatricopeptide repeat containing)
- ANKRD17 (ankyrin repeat domain 17)
- COG5 (component of oligomeric golgi complex 5)
- WDR45B (WD repeat domain 45B)
- HERC4 (HECT and RLD domain containing E3 ubiquitin protein ligase 4)
- SLC38A2 (solute carrier family 38 member 2)
- POGZ (pogo transposable element derived with ZNF domain)
- EIF2AK2 (eukaryotic translation initiation factor 2 alpha kinase 2)
- HNRNPA2B1 (heterogeneous nuclear ribonucleoprotein A2/B1)
- PPDPF (pancreatic progenitor cell differentiation and proliferation factor)
- CCND1 (cyclin D1)
- ITGA2 (integrin subunit alpha 2)
- PLSCR1 (phospholipid scramblase 1)
- FCHSD2 (FCH and double SH3 domains 2)
- ARID2 (AT-rich interaction domain 2)
- PDE10A (phosphodiesterase 10A)
- TMEM87A (transmembrane protein 87A)
- TMPO (thymopoietin)
- FLOT1 (flotillin 1)
- TSC22D2 (TSC22 domain family member 2)
- LOC102724023 (glutamine amidotransferase class 1 domain containing 3B)
- MAP3K14 (mitogen-activated protein kinase kinase kinase 14)
- SEC23A (SEC23 homolog A, COPII component)
- ZSWIM6 (zinc finger SWIM-type containing 6)
- SPDYA (speedy/RINGO cell cycle regulator family member A)
- ADIPOR2 (adiponectin receptor 2)
- ATF6 (activating transcription factor 6)
- PTP4A1 (protein tyrosine phosphatase 4A1)
- WSB1 (WD repeat and SOCS box containing 1)
- HELZ (helicase with zinc finger)
- LIMA1 (LIM domain and actin binding 1)
